Irinotecan (hydrochloride)_NCI-H1573
Homo sapiens, Harmonizome dataset Tahoe Therapeutics Tahoe 100M Perturbation Atlas

Irinotecan (hydrochloride) perturbation in NCI-H1573 cell line (Tahoe Therapeutics)

Set type: drug perturbation
Association: gene-drug perturbation associations by differential expression of gene following drug perturbation
Measurement: gene expression by RNA-seq

Increased expression (100):
EGFR, TXNRD1, PLEC, GCLC, TBC1D22A, LOC112694756, SRRM2, PDE4D, MYH9, SMAD3, HDLBP, TMTC2, AGAP1, FAM13A, CAMTA1, PGK1, LAMB3, ANKRD11, MKI67, RPS3, NDE1, RUNX1, PRRC2C, TNIP1, TMEM165,
OGA, ANKRD10, EEF2, DOCK5, AGO2, CYP24A1, SLC6A6, HNRNPU, LIMCH1, YEATS2, LANCL2, NR3C1, CPE, LAMC2, CTTN, ZC3H11A, SLTM, H1-0, RPL4, ZNF638, TOP1, AHNAK, CES1, IRS2, ANO6,
GNPDA1, MGST1, RPL3, OGT, ZNF292, TNRC6A, PRELID2, EYA2, MGAT5, DYNC1H1, PPFIA1, TBC1D8, NACA, LRBA, UBR4, JAK1, GIGYF2, CTNNA1, DDX17, SON, ADAR, VOPP1, HSPA8, PCBP2, KCNMA1,
GPAT3, ARHGEF12, KANSL1, ACIN1, RNF213, EIF1, RNF145, EIF4B, ARGLU1, KIAA1217, SLC9D1, KRT18, AKAP9, SMYD3, ANK3, TES, MCTP1, TPD52, EIF4H, SEMA4B, ARHGAP32, RNF169, PPP6R3, MAP3K4, ZBTB1

Decreased expression (100):
GAPDH, NDRG1, HSP90B1, FTH1, TMSB10, PHLDA1, CXCL8, STC1, INTS6, PTMA, CALM1, CD55, ACTG1, FTL, THSD4, EGR1, S100A10, ARIH1, IER3, HSPA5, NABP1, CEACAM6, RAB7A, PTGS2, MT2A,
PITPNC1, KMT2E, ERO1A, MORF4L2, TSC22D2, FBXO11, PABPC1, BTG1, ZSWIM6, AREG, RPL35A, IFI6, MYO1E, HMGA1, CST3, ANKRD37, PDLIM5, SP100, SEMA3C, MAP3K13, CEACAM5, VCL, SOD2, ERRFI1, MCL1,
POTEF, CAPZA2, COXFA4L3, RPLP1, TPM4, CDCP1, RAP1B, HSP90AA1, USP53, FNDC3B, RBPJ, SCEL, TANC2, BLZF1, SPAG9, TPT1, LDHA, S100A11, PNRC1, WASF2, PHLDB2, HILPDA, LOC102724023, ATP1B1, ELL2,
BAIAP2L1, RPS25, KPNB1, MAP1LC3B, AKAP12, RIMS2, RYBP, CCNL1, IGFBP3, ITGB1, HOMER1, BRIP1, PPIB, NFKB1, ATG7, SPDYA, FUS, ATP2B1, LMO7, CAV2, VDAC1, OXSR1, CCNI, SLC38A1, MYO1D
